Set: CPC013 HT29 6H-BRD-K19181733-10.0
Species: Homo sapiens
Database: Enrichr library LINCS L1000 Chem Pert
Set type: genes differentially expressed after treatment with a drug or compound
Resource: https://clue.io/

Up-regulated or higher (28):
DLGAP4, CBFA2T2, BCKDK, ABCA5, APOE, CRISP1, CDHR1, NOTCH1, CEP76, DLGAP1, TRIM13, DSG2, FRS3, CCL25, CACYBP, FCAR, NAXD, COQ8A, CA12, EP400, HNRNPH2, ADH5, NALF2, DPF2, ABCA6,
ELAVL4, BATF, ARHGAP28

Down-regulated or lower (3):
AURKA CD8B MTCL1
